CPC007 A375 6H-ncgc00188535-01-10.0
Homo sapiens, Enrichr library LINCS L1000 Chem Pert

Set type: genes differentially expressed after treatment with a drug or compound
Resource: https://clue.io/

Up-regulated or higher (79):
- ABCD3 (ATP binding cassette subfamily D member 3)
- ADAMTS7 (ADAM metallopeptidase with thrombospondin type 1 motif 7)
- ADH5 (alcohol dehydrogenase 5 (class III), chi polypeptide)
- APOE (apolipoprotein E)
- ARHGAP33 (Rho GTPase activating protein 33)
- ARHGAP35 (Rho GTPase activating protein 35)
- ARID5B (AT-rich interaction domain 5B)
- ART1 (ADP-ribosyltransferase 1)
- ATP2A3 (ATPase sarcoplasmic/endoplasmic reticulum Ca2+ transporting 3)
- ATP5MJ (ATP synthase membrane subunit j)
- BCLAF1 (BCL2 associated transcription factor 1)
- C11orf71 (chromosome 11 open reading frame 71)
- CACNA1I (calcium voltage-gated channel subunit alpha1 I)
- CACNG5 (calcium voltage-gated channel auxiliary subunit gamma 5)
- CALU (calumenin)
- CCDC59 (coiled-coil domain containing 59)
- CCL25 (C-C motif chemokine ligand 25)
- CCNA2 (cyclin A2)
- CCND2 (cyclin D2)
- CCR9 (C-C motif chemokine receptor 9)
- CD4 (CD4 molecule)
- CD44 (CD44 molecule (IN blood group))
- CEP72 (centrosomal protein 72)
- CLEC16A (C-type lectin domain containing 16A)
- CNTN1 (contactin 1)
- COPZ2 (coat protein complex I subunit zeta 2)
- CYLD (CYLD lysine 63 deubiquitinase)
- DGCR11 (DiGeorge syndrome critical region gene 11)
- DICER1 (dicer 1, ribonuclease III)
- DPM2 (dolichyl-phosphate mannosyltransferase subunit 2, regulatory)
- DYSF (dysferlin)
- ELF5 (E74 like ETS transcription factor 5)
- EN1 (engrailed homeobox 1)
- EPHB2 (EPH receptor B2)
- FLJ42627 (uncharacterized LOC645644)
- FOXC2 (forkhead box C2)
- GJB3 (gap junction protein beta 3)
- HNF4G (hepatocyte nuclear factor 4 gamma)
- HOMER2 (homer scaffold protein 2)
- HSD17B11 (hydroxysteroid 17-beta dehydrogenase 11)
- HSP90B1 (heat shock protein 90 beta family member 1)
- HSPH1 (heat shock protein family H (Hsp110) member 1)
- HYMAI (hydatidiform mole associated and imprinted)
- IGHM (immunoglobulin heavy constant mu)
- IL21R (interleukin 21 receptor)
- JPT2 (Jupiter microtubule associated homolog 2)
- KCNK5 (potassium two pore domain channel subfamily K member 5)
- KLHL21 (kelch like family member 21)
- LAP3 (leucine aminopeptidase 3)
- MELK (maternal embryonic leucine zipper kinase)
- MPC2 (mitochondrial pyruvate carrier 2)
- NABP1 (nucleic acid binding protein 1)
- NOS3 (nitric oxide synthase 3)
- ODR4 (odr-4 GPCR localization factor homolog)
- P4HA2 (prolyl 4-hydroxylase subunit alpha 2)
- PHGDH (phosphoglycerate dehydrogenase)
- POLD4 (DNA polymerase delta 4, accessory subunit)
- PPP2R5A (protein phosphatase 2 regulatory subunit B'alpha)
- PRCP (prolylcarboxypeptidase)
- PTK2B (protein tyrosine kinase 2 beta)
- PTPN1 (protein tyrosine phosphatase non-receptor type 1)
- RAD50 (RAD50 double strand break repair protein)
- REG1CP (regenerating family member 1 gamma, pseudogene)
- RNF167 (ring finger protein 167)
- SIRT3 (sirtuin 3)
- SMNDC1 (survival motor neuron domain containing 1)
- SMYD3 (SET and MYND domain containing 3)
- TAF1A (TATA-box binding protein associated factor, RNA polymerase I subunit A)
- UTP14A (UTP14A small subunit processome component)
- ZNF586 (zinc finger protein 586)
- ZNF783 (zinc finger protein 783)
- ZNF787 (zinc finger protein 787)
- ZNF79 (zinc finger protein 79)
- ZNF91 (zinc finger protein 91)
- ZNHIT2 (zinc finger HIT-type containing 2)
- ZNHIT3 (zinc finger HIT-type containing 3)
- ZNHIT6 (zinc finger HIT-type containing 6)
- ZSCAN12 (zinc finger and SCAN domain containing 12)
- ZYX (zyxin)

Down-regulated or lower (18):
EID1, NUBP2, DPF2, AKR1C1, HUWE1, PPP1R15A, ECEL1, HUNK, PHC1, EHBP1, IGFALS, CRB1, KCNJ12, BCL7A, IGLV2-23, GSK3A, CDK10, SKP1
